Set: CPC006 VCAP 24H-mk-2206-10.0
Species: Homo sapiens
Database: Enrichr library LINCS L1000 Chem Pert
Set type: genes differentially expressed after treatment with a drug or compound
Resource: https://clue.io/

Up-regulated or higher (44):
- ACAA2 (acetyl-CoA acyltransferase 2)
- ADH5 (alcohol dehydrogenase 5 (class III), chi polypeptide)
- ALOX5AP (arachidonate 5-lipoxygenase activating protein)
- ARHGAP28 (Rho GTPase activating protein 28)
- BATF (basic leucine zipper ATF-like transcription factor)
- BHLHE40 (basic helix-loop-helix family member e40)
- BNC2 (basonuclin zinc finger protein 2)
- CA12 (carbonic anhydrase 12)
- CAD (carbamoyl-phosphate synthetase 2, aspartate transcarbamylase, and dihydroorotase)
- CBFA2T2 (CBFA2/RUNX1 partner transcriptional co-repressor 2)
- CDC14B (cell division cycle 14B)
- CLEC16A (C-type lectin domain containing 16A)
- CRISP1 (cysteine rich secretory protein 1)
- DLGAP4 (DLG associated protein 4)
- DPT (dermatopontin)
- DSG2 (desmoglein 2)
- DTNA (dystrobrevin alpha)
- ETF1 (eukaryotic translation termination factor 1)
- FERMT2 (FERM domain containing kindlin 2)
- FOXG1 (forkhead box G1)
- GAPDH (glyceraldehyde-3-phosphate dehydrogenase)
- GHR (growth hormone receptor)
- GNG5 (G protein subunit gamma 5)
- HAVCR1 (hepatitis A virus cellular receptor 1)
- HDGFL3 (HDGF like 3)
- INF2 (inverted formin 2)
- ING1 (inhibitor of growth family member 1)
- INTS3 (integrator complex subunit 3)
- ITGA8 (integrin subunit alpha 8)
- ITGBL1 (integrin subunit beta like 1)
- JPT2 (Jupiter microtubule associated homolog 2)
- KCNJ5 (potassium inwardly rectifying channel subfamily J member 5)
- KDM4A (lysine demethylase 4A)
- LMX1B (LIM homeobox transcription factor 1 beta)
- NAXD (NAD(P)HX dehydratase)
- NOTCH1 (notch receptor 1)
- NR4A3 (nuclear receptor subfamily 4 group A member 3)
- NRSN2 (neurensin 2)
- NRTN (neurturin)
- PIGF (phosphatidylinositol glycan anchor biosynthesis class F)
- TMEM106C (transmembrane protein 106C)
- TOR1AIP1 (torsin 1A interacting protein 1)
- UCP3 (uncoupling protein 3)
- ULK2 (unc-51 like autophagy activating kinase 2)

Down-regulated or lower (60):
RPN1, CNOT4, DCAKD, ASB1, ADRB2, ZC2HC1C, FOLH1, CHD7, ADCY1, PRB1, FGFR2, ABHD5, CIAO3, GUCA2B, ATP6V1D, ARL4C, ABCC6, GNB3, IL1B, LAGE3, GTPBP4, DOK4, FXYD3, LYRM1, DEGS1,
NOP14-AS1, OXCT1, STAT5B, BUB1, SATB1, ADAM5, GRK3, CD86, DAXX, AMD1, TRAM2, DDOST, ARL3, CDKL5, CALR, CLDN9, TGFBR2, ABHD2, SMC4, CLTCL1, ANAPC13, CYP2D6, SFN, DUSP3, GAP43,
EED, ARL1, COA1, PSME2, GABRG2, GUCY1A2, FERMT2, GK, EPHB1, MYL9
